Lhx8 (DataSet_11_070)
Mus musculus, KnockTF

Method: differential expression after knockdown or knockout of a transcription factor or cofactor; direction is not given

Most changed genes, in the source's order (200):
Nlrp4f Nlrp14 Oas1h Macc1 Padi6 Zp3 Zp2 Gpr143 Btg4 1700016H13Rik Omt2a Khdc1b Omt2b Olah Nlrp5 Eya2 Qrfpr Wfdc2 Iqcf5 Bfsp1 Tcl1 Tdrd1 4930562C15Rik Speer5-ps1 Oas1e
Myh2 Misfadt Pinlyp Rfpl4 Myot AU015836 Mos Tnnc2 Fbxw18 Lypd2 Ooep Hand2 Gria1 Gtsf1 Slc22a3 Bnipl Gm4961 Gdf9 Krt15 Hoxa7 4930570G19Rik Tmem45b Tmco5b Zp1 Mep1b
Ccno Th Ovgp1 Cxcl5 Agr3 Fbxw14 Mbl2 Pla2g4f Trp63 Vmn1r58 Grb7 Upb1 Hoxd11 Tmem232 Npy Sucnr1 Stk32a Fbxw24 Wee2 Drc11 Entpd3 Kbtbd8 Neb Osr2 Lhx8
Cpb2 Fetub Bcl2l10 Atp2b4 Musk Hoxa11 Ttc38 Unc13c E330034G19Rik Elavl2 Lhx1 Khdc1a Apoa4 9330102E08Rik Mybpc2 Slc14a1 Fbxw21 Gjb5 Omg Sftpd Trim61 Rsph3a Trim71 Trim75 Hoxa10
Nobox Ankrd48 Clec2d Exd1 Kcnc2 Cldn3 Vwa2 Myl7 Dppa5a Oas1c A2m Orm1 Cfp Cpeb1 S100g Tmprss11e Dennd1c Thy1 Slfn8 Plekhs1 C730027H18Rik 3632454L22Rik Fxyd3 Cyp4x1 Dppa3
Clrn3 Oosp1 Pkd2l2 Moxd1 Atoh8 Smco1 Papln Sall1 St14 Crabp2 A730082K24Rik Astl Cyth4 Pou5f1 Stmn2 Tsga8 Rspo3 Wfdc15b Galnt5 Vmn2r84 4933427D06Rik Gdpd1 Cd164l2 Npff Ces1f
Krt33a Snap91 Lemd1 Cd209g Slc22a4 Krt33b Fgf16 Hoxb5 Spp1 4933416M07Rik Robo2 Dmrta1 Tnfrsf14 Cyp2j5 Pthlh Crym Tnnt3 Btnl10 Tacstd2 Cpsf4l Wnt16 Lamp5 Atp1b4 Accsl Spred3
Or10d5j Ager Vstm2a Ninj2 Kit Xdh Atp8a2 Cpeb3 Prl7d1 Serpina1c Tmed6 Cr2 Serpina3c Tesc Hba-x Cfhr1 Sertad4b Tbx21 BC018473 Fbxw13 Cd3g Pnliprp1 S100a4 Nrg4 Ube2q2l
